# Citalopram (hydrobromide)_AsPC-1

Organism: Homo sapiens
Source: Harmonizome dataset Tahoe Therapeutics Tahoe 100M Perturbation Atlas
Set type: drug perturbation
Association: gene-drug perturbation associations by differential expression of gene following drug perturbation
Measurement: gene expression by RNA-seq

Citalopram (hydrobromide) perturbation in AsPC-1 cell line (Tahoe Therapeutics)

Increased expression (100):
- FLNB (filamin B)
- PSD3 (pleckstrin and Sec7 domain containing 3)
- AKAP12 (A-kinase anchoring protein 12)
- EGFR (epidermal growth factor receptor)
- IGFBP3 (insulin like growth factor binding protein 3)
- VCL (vinculin)
- SMAD3 (SMAD family member 3)
- ITGA6 (integrin subunit alpha 6)
- ARHGAP42 (Rho GTPase activating protein 42)
- EFNA5 (ephrin A5)
- PLEC (plectin)
- MYH9 (myosin heavy chain 9)
- LMO7 (LIM domain 7)
- MYOF (myoferlin)
- DOCK5 (dedicator of cytokinesis 5)
- CORO1C (coronin 1C)
- MPRIP (myosin phosphatase Rho interacting protein)
- EZR (ezrin)
- DCBLD2 (discoidin, CUB and LCCL domain containing 2)
- SPTBN1 (spectrin beta, non-erythrocytic 1)
- FGD6 (FYVE, RhoGEF and PH domain containing 6)
- KCNK1 (potassium two pore domain channel subfamily K member 1)
- FOXO1 (forkhead box O1)
- BCL2L1 (BCL2 like 1)
- UACA (uveal autoantigen with coiled-coil domains and ankyrin repeats)
- ITPRID2 (ITPR interacting domain containing 2)
- ERBIN (erbb2 interacting protein)
- FNDC3B (fibronectin type III domain containing 3B)
- RAPH1 (Ras association (RalGDS/AF-6) and pleckstrin homology domains 1)
- ETS1 (ETS proto-oncogene 1, transcription factor)
- ITGB1 (integrin subunit beta 1)
- WWC1 (WW and C2 domain containing 1)
- PTPRR (protein tyrosine phosphatase receptor type R)
- BCAR3 (BCAR3 adaptor protein, NSP family member)
- DSCAM (DS cell adhesion molecule)
- HAPSTR1 (HUWE1 associated protein modifying stress responses)
- ZEB1 (zinc finger E-box binding homeobox 1)
- STK39 (serine/threonine kinase 39)
- ITCH (itchy E3 ubiquitin protein ligase)
- DST (dystonin)
- NFAT5 (nuclear factor of activated T cells 5)
- EPS8 (EGFR pathway substrate 8, signaling adaptor)
- UBA6 (ubiquitin like modifier activating enzyme 6)
- SERTAD2 (SERTA domain containing 2)
- VCAN (versican)
- KLF7 (KLF transcription factor 7)
- SEPTIN9 (septin 9)
- LAMA4 (laminin subunit alpha 4)
- SMURF1 (SMAD specific E3 ubiquitin protein ligase 1)
- CAPRIN2 (caprin family member 2)
- TRIO (trio Rho guanine nucleotide exchange factor)
- EEF1A1 (eukaryotic translation elongation factor 1 alpha 1)
- CD59 (CD59 molecule (CD59 blood group))
- DSPP (dentin sialophosphoprotein)
- ARHGAP29 (Rho GTPase activating protein 29)
- SLC5A3 (solute carrier family 5 member 3)
- ANXA11 (annexin A11)
- CAB39 (calcium binding protein 39)
- LHFPL2 (LHFPL tetraspan subfamily member 2)
- CDH17 (cadherin 17)
- RACK1 (receptor for activated C kinase 1)
- JMJD1C (jumonji domain containing 1C)
- TSC22D2 (TSC22 domain family member 2)
- PPP1R15A (protein phosphatase 1 regulatory subunit 15A)
- UBR5 (ubiquitin protein ligase E3 component n-recognin 5)
- HNRNPA2B1 (heterogeneous nuclear ribonucleoprotein A2/B1)
- AKAP13 (A-kinase anchoring protein 13)
- TJP1 (tight junction protein 1)
- RASAL2 (RAS protein activator like 2)
- GLS2 (glutaminase 2)
- SRGAP1 (SLIT-ROBO Rho GTPase activating protein 1)
- PLEKHA1 (pleckstrin homology domain containing A1)
- RHPN2 (rhophilin Rho GTPase binding protein 2)
- GREB1L (GREB1 like retinoic acid receptor coactivator)
- DPYSL2 (dihydropyrimidinase like 2)
- GPRC5A (G protein-coupled receptor class C group 5 member A)
- SLC38A2 (solute carrier family 38 member 2)
- NEK7 (NIMA related kinase 7)
- CLIP2 (CAP-Gly domain containing linker protein 2)
- PDLIM5 (PDZ and LIM domain 5)
- ANO6 (anoctamin 6)
- CRIM1 (cysteine rich transmembrane BMP regulator 1)
- SAMD4A (sterile alpha motif domain containing 4A)
- ASAP2 (ArfGAP with SH3 domain, ankyrin repeat and PH domain 2)
- TNFRSF21 (TNF receptor superfamily member 21)
- FOXO3 (forkhead box O3)
- SGMS2 (sphingomyelin synthase 2)
- KIAA0040 (KIAA0040)
- NCOA3 (nuclear receptor coactivator 3)
- AHNAK2 (AHNAK nucleoprotein 2)
- MACF1 (microtubule actin crosslinking factor 1)
- MED13L (mediator complex subunit 13L)
- PRELID2 (PRELI domain containing 2)
- SH3RF1 (SH3 domain containing ring finger 1)
- ARHGAP21 (Rho GTPase activating protein 21)
- ARRDC3 (arrestin domain containing 3)
- PALM2AKAP2 (PALM2 and AKAP2 fusion)
- NPTN (neuroplastin)
- CYP3A5 (cytochrome P450 family 3 subfamily A member 5)
- NOS1AP (nitric oxide synthase 1 adaptor protein)

Decreased expression (100):
TMSB10, TPT1, GAPDH, DHRS9, FTL, PTMA, VIM, HMGA1, BAIAP2L1, KLK10, HSP90AA1, RPL35A, LAMB3, ACTG1, SACK1A, RPL31, ARPC1A, RPL37A, ARPC1B, TXNIP, RPS8, POTEF, S100A10, TMBIM1, HSP90B1,
CALM2, MXD1, RABGEF1, B2M, RPS13, RPS6, EGR1, RPLP2, RPLP1, CLMP, S100A6, CD55, ARPC2, EIF1, RPS27A, RPS24, RPS21, S100A11, RAB7A, RPL9, F3, RAB1A, RPS23, ANXA2, YWHAB,
ERC2, DNAJA1, RIOK3, RPS29, RPS3, RPS16, PGK1, RPS25, RPL34, WSB1, FTH1, RPL8, CHCHD2, RPL28, RPL11, LDHA, SQSTM1, RPS20, MAP1LC3B, FOSL1, RPL12, RPL37, TM4SF1, RPS15, BLZF1,
EIF5B, NDRG1, CAP1, GNAS, RPS19, HLA-A, HSP90AB1, RPL30, TPM4, RPL7A, IER3, RPS27, ZFP36L1, UPP1, MCL1, PPDPF, MORF4L2, NOP58, HSPH1, RPL38, PSMA7, MDK, VEZT, POLR2A, UBE2B
